# TAL1 KD HUMAN GSE54075 CREEDSID GENE 2565 DOWN

Organism: Homo sapiens
Source: ChEA3 benchmark signatures
Content: genes that go down after a single transcription factor is knocked out, knocked down or overexpressed (GEO study)

Genes (319):
ABCB6 ABCC11 ACAA2 ACP3 ADAM15 ADD2 AIM2 ALAS2 ALG11 AMOTL1 ANK1 ANO4 APOBEC4 ARID3A ARPC3 ART4 ASH1L ASRGL1 ATF1 ATP13A5 ATP1B1 ATP1B3 ATXN3 BEX1 BFSP1
BLVRB BPIFB1 BRD7P3 BTLA C4B CA3 CABP7 CACNG1 CARD6 CASKIN1 CBX1 CCN3 CCR4 CCR7 CCT8L2 CD226 CD24 CD36 CD40 CD86 CDC42EP1 CDH16 CDKL2 CEBPE CELF1
CES5AP1 CGN CHCHD4 CILK1 CIP2A CISD2 CISD3 CLDN10 CLIC6 COLEC10 CPNE4 CPOX CPXM1 CRYM CTNNAL1 CX3CR1 CYP3A7 DHRS2 DNAJC6 DPPA5 EGFL6 EML4 EPB41L4A EPB42 EPC1
EXOC3L4 FAM111B FAM162B FAM20B FGF20 FLVCR1 FNDC4 FOXB1 FRRS1 FTLP10 GABPB2 GALNT10 GCNT7 GGT6 GOLGA5 GPAT3 GPAT4 GSDME GSTA5 GTF2A1 GYPB GYPE H1-3 H1-4 H1-5
H2AC12 H2AC13 H2AC14 H2AC15 H2AC17 H2AC20 H2AC21 H2AC4 H2BC7 H3C15 H3C2 H3C4 H3C7 H4C1 H4C12 H4C13 H4C15 H4C2 H4C3 H4C4 H4C5 H4C6 H4C8 H4C9 HAPLN2
HBE1 HDDC2 HEBP1 HEMGN HEPACAM2 HEY2 HMGB3P1 HOOK3 HTR5A IGF2BP1 IQCK IQSEC1 IRF1 ISL1 ITGA10 ITGB3 KCNAB1 KEL KHDRBS2 KLHDC8B KNL1 KRTAP6-1 LAPTM4A LARS1 LCA5
LGALSL LIPC LPGAT1 LPP LRRCC1 LRRTM1 LUZP6 LXN LY6G6D LYPLA1 LYST MAF MAN1C1 MAPK4 MED12 MICAL2 MIR100HG MIR17HG MKI67 MMP12 MPP7 MS4A4A MS4A6A MT1M MYCT1
MYL4 MYL6 MYO5A NAT8 NAT8B NBPF15 NCAPG NFATC2IP NKAIN2 NME4 NMU NOSTRIN NPFFR2 NR2F2 NT5M OR10J3 OR5B12 OR8B3 OR8J1 OSGEP OSTCP1 P2RY14 P3H3 PAGE2 PAGE2B
PAK1IP1 PANX1 PAPOLA PAQR5 PCDHA9 PCSK1 PDE2A PDE5A PDE8B PEAR1 PGM5P2 PHF6 PITPNA PKHD1L1 PKLR PLAAT3 PLEKHA7 POLI PPA2 PPIAL4G PPOX PRDX2 PROZ PSCA PSMB9
RASIP1 RBM27 RBMS1 RD3 RGPD6 RGS6 RHCE RHD RHEBL1 RIT1 RN7SK RPL13P5 RRBP1 RSPH1 RUNX1T1 RXRA SACK1A SCARNA17 SCARNA7 SCARNA9 SETP20 SFRP5 SGTB SH3GL1P3 SH3RF1
SHANK3 SHOX2 SIGLEC11 SLC10A6 SLC16A7 SLC30A10 SLC30A3 SLC30A8 SLC32A1 SLC9A7P1 SLCO2B1 SLFN11 SLFN13 SMPX SNAR-A3 SNAR-C4 SNORA71A SNORD116-19 SNORD15A SNORD3B-1 SNX24 SPHAR SPINK4 SPN SPTA1
SPTB SSTR3 STRN3 SYAP1 SYCN SYT16 TAAR1 TAF12 TAF13 TAL1 TAPBPL TCEAL5 TF TFDP2 TGM2 TINAGL1 TLCD3B TMC5 TMEM139 TMEM64 TMEM9 TMEM95 TNFAIP1 TRAF5 TRDN
TRPC7 TSPAN5 TTBK2 TTR TUBB1 TXLNG UBE2E4P UBE2F UGGT1 UHRF1 USP9X VBP1 VN1R4 VNN1 ZCCHC17 ZFHX3 ZFYVE16 ZNF234 ZNF497
